# LJP008 A549 24H-pracinostat-10

Organism: Homo sapiens
Source: Enrichr library LINCS L1000 Chem Pert
Set type: genes differentially expressed after treatment with a drug or compound
Resource: https://clue.io/

Up-regulated or higher (209):
AAMDC, ABAT, ACOT7, ADCY9, ALDOB, ALDOC, ANKS1A, ARG2, ATF3, ATG2A, ATP6V0D1, ATP6V1D, BIK, BNIP3L, CAB39, CACNA2D2, CAP1, CASP9, CCDC28A, CCNA1, CCNG2, CD55, CD9, CDKN1A, CDKN1C,
CETN2, CGA, CHGB, CITED2, COL1A1, COMP, CPM, CPVL, CRISPLD2, CSTA, CTH, CTR9, CYB5R1, CYLD, DCN, DCXR, DHCR24, DHCR7, DHRS2, DNAJB1, DNAJB2, DNAJC6, DUSP14, EFNB2, EGR1,
ENPP4, EZR, FADS3, FAM117A, FBXO2, FDFT1, FOLR1, FOS, FOSB, FOXO4, FUCA1, GCDH, GDPD5, GGCX, GLUL, GM2A, GMCL1, GNAI2, GNS, GOLGA8A, GOLGB1, GPR137B, GRAMD2B, GRN, H1-2,
H2AC11, H2AC6, H2BC12, H2BC12L, H2BC21, H2BC4, H2BC5, H2BC6, H2BC7, H2BC9, H3C10, H4C8, HDAC5, HECA, HK1, HLA-E, HMGCR, HPSE, IDI1, IFI30, IFI6, IFIT1, IGL, INHBA, INSIG1,
INSR, ISG15, JARID2, KIF1B, KIF2C, KIF5C, KLHL24, KRT17, L1CAM, LGMN, LPIN1, LRCH4, LTA4H, LUM, MACO1, MAF, MAN1A1, MAPT, MLF1, MPC1, MSMO1, MT1E, MT1H, MT1X, MT2A,
NARF, NCAM1, NDNF, NDRG1, NEU1, NFIL3, NHERF1, NOSIP, NPC1, NPL, NR4A1, NR4A2, OAT, PAPSS1, PBXIP1, PCMT1, PELI1, PLA2G15, PLEKHB1, POR, PRDX2, PRKAR2B, PRKCZ, PRSS21, PTGDS,
PTPN1, PTTG1IP, RAB11FIP1, RBKS, RCAN1, RIOK3, RMC1, ROGDI, RPS6KA2, RRAGC, RRAGD, SC5D, SCGB1D2, SCGB2A2, SCPEP1, SEC24A, SEPTIN6, SERPINI1, SKIC2, SLC24A3, SLC25A4, SMPD1, SMYD3, SNAP29, SPAG9,
SPINK2, SPTLC2, STAR, STAT3, STXBP1, SULT1C2, TAGLN, TAX1BP1, TCEAL2, TENT5A, TIAM1, TKTL1, TM7SF2, TMEM45A, TNFSF10, TPST2, TSPYL2, TUBB2A, TUBB2B, TUBB4A, TUFT1, TXNIP, UBE4A, VAMP7, VNN1,
VWA5A, WDR19, WDTC1, WFS1, WIPI1, YPEL5, ZCCHC14, ZFP36, ZNF331

Down-regulated or lower (217):
ADGRE5, ADM, AGR2, AKR1B10, AKR1C1, AKR1C2, AKR1C3, ALDH1A1, ALDH1A3, ALDH3A1, ALDH5A1, ANK3, ANP32A, ANP32B, ANXA1, AURKA, BHLHE40, CA12, CAMK2N1, CAPN2, CASP8, CCDC86, CCL2, CCNA2, CD99,
CDK2AP1, CFLAR, CKAP4, COL18A1, COL4A1, COL4A2, COL4A6, COL5A2, CRIM1, CRYZ, CSGALNACT1, CXCL5, CXCL8, CYP24A1, DCLK1, DCTD, DHRS3, DKK1, DTL, DUSP4, ECPAS, EDN1, EFHD2, EGFR, EIF5A,
ELOVL6, EMP3, ENC1, EPCAM, ETS2, FANCL, FGA, FGB, FHL2, FKBP11, FNDC3B, FOSL1, FOXM1, GABRP, GALNT12, GALNT7, GBE1, GCLM, GCNT3, GPR171, GPRC5A, GPX2, GSAP, GSTO1, HDDC2,
HDGF, HDGFL3, HMGA2, HMGB2, HNRNPA3, IFI16, IFRD2, IGFBP3, IGFBP4, INAVA, IPO5, ITGB5, KDM5D, KEAP1, KRT13, KYNU, LAMB1, LAMC1, LARP1, LHX2, LMNB1, LOC100506168, LOC388796, LPAR1, LTF,
LY6D, MAP1B, MARCKS, MBNL1, MCM5, MGST2, MLLT11, MLPH, MRPL15, MRPS35, MTA1, MTHFD1, MUC5B, MYC, MYOF, MZT2A, NBN, NES, NETO2, NIBAN1, NME4, NOTCH3, NPAS2, NPY1R, NQO1,
NR2F6, NRIP1, NRP1, NSMAF, NTS, NUCKS1, P4HTM, PAICS, PAPPA, PBX1, PCLAF, PDE4D, PFAS, PGD, PIR, PLBD1, PLOD2, PLSCR1, POLE2, PON2, PRPS2, PRSS23, PSD3, PSMA3, PTGES,
RAD23B, RBM3, RBMS1, RBPMS, RCN1, RGS5, S100A10, S100A6, S100P, SCRN1, SENP6, SEPTIN9, SFRP1, SLC16A1, SLC25A15, SLC27A2, SLC35F2, SLC7A11, SLCO1B3, SMAD3, SMYD2, SORD, SPAG7, SPP1, SPR,
SPRY2, SRC, SRPX2, STEAP1, SUCLG2, SUV39H1, TBC1D9, TCERG1, TFF1, TFPI, TGFBI, TGM2, TM4SF1, TMPO, TMX1, TNFAIP2, TNPO1, TNS3, TP53I3, TPBG, TPM1, TRIM16, TSKU, TUBB6, TXN,
TYMS, UBE2C, UBE2E1, UBE2E3, UCHL1, UPK1B, USP7, VCAN, WEE1, WIPF1, WSB2, XBP1, XPO7, ZBTB38, ZFP36L1, ZNF532, ZWINT
